Perturbed factor: Kdm2a (DataSet_11_251)
Species: Mus musculus
Database: KnockTF
Method: differential expression after knockdown or knockout of a transcription factor or cofactor; direction is not given

Most changed genes, in the source's order (500):
Prlr, Kcna2, 1700013H16Rik, Rpl31-ps12, Foxa2, Lhx9, Sox6, Fgf5, Kl, Cd300e, Alx1, Irx1, Gpr83, Adh1, Golga7b, Serpinb8, Zfp503, Pdzrn4, Sack1e, Scrt1, 4933402D24Rik, Pou3f4, Six3, Gipc3, Lrfn5,
Hdgfl1, Mir675, Nppb, Kcnj2, Fgf18, Gm2897, Ednrb, Phex, Clic5, Ces1a, Wfdc1, Kcnmb2, Dok5, Arhgap6, Mir9-2hg, Mest, Ripply3, Npy1r, Tlr6, Scara3, Pkd2l1, Cyp26c1, Cyp4f14, Morn5, Gpr139,
Gpr143, Rasgrf2, 1700018B24Rik, Nrp1, Hs6st2, Drc11, Gm14391, Tll1, Htr1b, Sftpb, Fam78b, Onecut3, Prrt1, Tnn, Sp140l1, Pde3a, Smco3, Klhl30, 4930447N08Rik, Dock10, Thbs2, Napsa, Bhlhe41, Tmem252, Sox5,
Scara5, Six3os1, Gm11747, Kcnq3, Aqp8, Ccr8, Ren1, Ghsr, Phf11a, Cd27, Rorb, Acnat1, Akap6, Scn11a, Zfp488, Lair1, Ccdc169, Il17f, Gm15097, Bhlhe23, Trpm1, Dnase1l3, Cidec, Zfy2, Gm5086,
Sack1c, Ccdc162, Spta1, Slitrk5, Prss27, Xlr3c, Abcc12, Atp1a4, Itga1, Efhc2, Krt5, Timp4, Adipoq, Adam4, Prelp, Cav2, Crhbp, Cyp1a1, Gata5, Gc, Cxcl5, Prss39, Atp13a4, Tnfrsf14, Lrrc38,
Dcaf12l2, Cdhr2, Fam107a, Vwc2, Spef2, Il17rb, Oaz3, Gm5820, Kcnd3, Cldn10, 1700021N21Rik, Mzb1, Sdr9c7, Antxr2, Rspo3, Dmkn, Ocstamp, Spns3, Pi15, H19, Slc23a1, Ms4a15, Bmp15, Catsperg2, Xlr3a,
Cdh13, En1, Ly6k, Ccna1, Gsx2, Arhgap25, Mir186, Spink10, Fam110c, Egr2, Rgcc, Cdh4, Igfbp6, Dcdc2a, Alox12b, Krtdap, Rapgef4, Trim67, Gm3696, Mir453, Gm19583, Rnu12, Ciita, Crhr1, Cyp2c29,
Aff2, Gbp2, Gja8, Kcnj8, Ucn2, Ogn, Nr1h4, S100a3, Camk1g, Hcrtr1, D630033O11Rik, Gpr150, Slc2a13, Gdf6, Cyp2r1, Hephl1, Fev, Lrrc10b, Mettl24, Btbd16, Irf7, Srpk3, Xlr3b, Vmn2r3, Gng11,
Lrrc18, Gsto2, Osgin1, Mir106b, 2210408F21Rik, 4833419F23Rik, 4930502E09Rik, 4930557J02Rik, Zfhx4, Trim9, Dpep3, Kdm5d, Gm15091, Zic1, Tuba3b, Cnr1, Cachd1, Cped1, Slc13a2, Magel2, Aqp3, Mmd2, Ldhc, Skor1, Hoxc10,
Nipal1, 1700060C20Rik, Tmem74, Spmip8, Gpnmb, Sema3d, Cpne6, H2-T23, Ptn, Scnn1b, Kcnc2, 4930525G20Rik, Dmrtc1b, Asb2, Megf10, Pdgfd, Clec2d, Dpyd, Dpf3, Cdc14a, Hesx1, Cntnap3, Fbxl7, Gata2, Fras1,
H2-Q5, Havcr2, Sult1a1, Pyy, Mir410, Spock1, Otx1, Lrrc15, Irs1, Myl2, Prokr2, Sost, Egr4, Irs3, Kcnj16, Lhfpl5, Sox7, Fgf22, Rsph4a, Slc41a2, Thbd, Tktl2, Gm15127, Gucy2g, Rhox13,
Fgf10, Mir1943, Efcab8, Mir3100, Klk9, Mycbpap, Adamts6, Palmd, Chrne, Akap3, Aqp2, Cr2, Cyp1a2, Cyp4a12b, Fgf14, H2-M2, Hoxd9, Kcnk3, Lama2, Lhx5, Lrrn3, Mbl2, Ntf3, Cldn11, Pdx1,
Prkcq, Prkg1, Sag, Frzb, Sim1, Tcp10b, Slc35f1, Hbq1a, Trpc3, Ugt1a2, Impg2, Mylk2, Syt16, Fam124b, Optc, Hapstr2, 9630001P10Rik, Cxxc4, AI593442, Gjd3, 4921509C19Rik, Ankrd63, Kng2, Mir22, Mir210,
Xlr4a, Luzp4, Ccrl2, Gm5795, Calcrl, Lgi1, Rnf186, Abca14, Fendrr, 1700012B07Rik, Ccdc81, Nsun7, Alpk1, Tmt1b, 1700031A10Rik, 1700066B17Rik, 4930467K11Rik, Mir688, Vmn2r-ps54, Mrap, Akr1c21, Trem2, Tas1r2, Pcdhb2, Ugt1a6a,
Tgfb1i1, Ebf1, Lrcol1, Mrgpre, Alcam, Gstt2, Sstr5, Fn3k, Rasgrp3, Rprml, Efcab10, Adamts1, Ccdc85a, Bcl11a, Foxi3, Pnma3, Nupr2, Magohb, Prss38, Ank1, Krt7, Unc5d, Pex5l, Ccdc172, Spata31d1b,
Sstr2, Lrrc32, Nxt2, Inca1, Zc3h12c, Cyp4v3, Crip3, Gucy2c, Icam2, Ptprb, Rbp4, Ptchd1, Gdf7, Msantd5f6, Fbxo39, Ceacam18, Prdm8, Ptger3, Gm10791, Cldn15, Syce3, Serpinb9b, Col6a1, 1700029M20Rik, Loricrin,
Sox9, Zfp458, Zkscan4, Apol6, Ptgr3, Fndc1, Syt17, Lcp1, C3, Cnksr2, Krt80, Egr1, Gpx2, Kcnh4, Kitl, Tshz1, Gm13446, Mal2, Npy, Add2, Cdh17, Hmgcs2, Hoxa11, Hoxa5, Oc90,
Pax1, Cetn4, Wnt4, Grem1, Slc44a5, Lgi4, Slc35g2, Fat3, 9430037G07Rik, Prss48, Best3, Hcrtr2, Otud6a, Mustn1, 4930442L01Rik, Golt1a, Mir363, Mir425, Slamf8, Csmd1, Cldn7, Efnb2, Zbbx, 4933427D06Rik, Myl9,
Tmprss11d, Aspa, Pla2g2e, Tmem213, Rln1, Sspo, Islr, Slc16a8, Zfp433, Hhip, Bhlhe40, Setbp1, Bdnf, Dazl, Stc2, Tmem91, Prr22, Cd8a, Cmah, Fgf7, Kcnk2, Rarb, Mill2, Slc10a6, Nxf2,
Bend7, Lrrn1, Sfmbt2, Irak3, Mslnl, Slc18a1, Msx1, Dchs1, Ptprcap, Nab2, Dlk2, Cxcr5, Neurog1, Nrxn1, Ptprt, Slc16a7, Siglecg, A830082N09Rik, Tex12, 1700049E22Rik, Mei1, Ak7, Slc44a3, 3300002I08Rik, Stra8
